Organism: Homo sapiens
Source: Enrichr library LINCS L1000 Chem Pert
Set type: genes differentially expressed after treatment with a drug or compound
Resource: https://clue.io/

Up-regulated or higher (88):
- ADCY2 (adenylate cyclase 2)
- AK2 (adenylate kinase 2)
- ANP32A (acidic nuclear phosphoprotein 32 family member A)
- AP2S1 (adaptor related protein complex 2 subunit sigma 1)
- ARFRP1 (ARF related protein 1)
- ARID5A (AT-rich interaction domain 5A)
- ASMTL (acetylserotonin O-methyltransferase like)
- ASRGL1 (asparaginase and isoaspartyl peptidase 1)
- ATOX1 (antioxidant 1 copper chaperone)
- ATP1B2 (ATPase Na+/K+ transporting subunit beta 2)
- ATP2C1 (ATPase secretory pathway Ca2+ transporting 1)
- C2CD5 (C2 calcium dependent domain containing 5)
- C5 (complement C5)
- CA4 (carbonic anhydrase 4)
- CASP8 (caspase 8)
- CAT (catalase)
- CCL25 (C-C motif chemokine ligand 25)
- CCR9 (C-C motif chemokine receptor 9)
- CD40 (CD40 molecule)
- CDH3 (cadherin 3)
- CDHR1 (cadherin related family member 1)
- CHST5 (carbohydrate sulfotransferase 5)
- CLDN7 (claudin 7)
- CLN5 (CLN5 lysosomal BMP synthase)
- CNTN1 (contactin 1)
- CRTAP (cartilage associated protein)
- CTAG2 (cancer/testis antigen 2)
- DBF4 (DBF4-CDC7 kinase regulatory subunit)
- DDX3X (DEAD-box helicase 3 X-linked)
- DHRS2 (dehydrogenase/reductase 2)
- DLEC1 (DLEC1 cilia and flagella associated protein)
- DRD2 (dopamine receptor D2)
- EMC7 (ER membrane protein complex subunit 7)
- ENSA (endosulfine alpha)
- EPN2 (epsin 2)
- ERLIN1 (ER lipid raft associated 1)
- ESR1 (estrogen receptor 1)
- FBXL12 (F-box and leucine rich repeat protein 12)
- FBXO9 (F-box protein 9)
- FRS3 (fibroblast growth factor receptor substrate 3)
- FSCN1 (fascin actin-bundling protein 1)
- GAS2 (growth arrest specific 2)
- GDI2 (GDP dissociation inhibitor 2)
- GPR22 (G protein-coupled receptor 22)
- H3C8 (H3 clustered histone 8)
- HDAC6 (histone deacetylase 6)
- HEMK1 (HemK methyltransferase 1, mitochondrial release factors N(5)-glutamine)
- HNF4G (hepatocyte nuclear factor 4 gamma)
- HSD17B11 (hydroxysteroid 17-beta dehydrogenase 11)
- JPT2 (Jupiter microtubule associated homolog 2)
- JUN (Jun proto-oncogene, AP-1 transcription factor subunit)
- KIF5C (kinesin family member 5C)
- LIMCH1 (LIM and calponin homology domains 1)
- MAIP1 (matrix AAA peptidase interacting protein 1)
- MAP2K2 (mitogen-activated protein kinase kinase 2)
- MNAT1 (MNAT1 component of CDK activating kinase)
- MVB12B (multivesicular body subunit 12B)
- NOP14-AS1 (NOP14 antisense RNA 1)
- NPAS2 (neuronal PAS domain protein 2)
- NPC1 (NPC intracellular cholesterol transporter 1)
- PHKB (phosphorylase kinase regulatory subunit beta)
- PLSCR4 (phospholipid scramblase 4)
- PLVAP (plasmalemma vesicle associated protein)
- PLXNB1 (plexin B1)
- PODXL (podocalyxin like)
- POLR3F (RNA polymerase III subunit F)
- POP5 (POP5 ribonuclease P/MRP subunit)
- PRKAG2 (protein kinase AMP-activated non-catalytic subunit gamma 2)
- REX1BD (required for excision 1-B domain containing)
- RNASEH2A (ribonuclease H2 subunit A)
- RPL31 (ribosomal protein L31)
- SERPINB3 (serpin family B member 3)
- SLC22A5 (solute carrier family 22 member 5)
- SLC25A13 (solute carrier family 25 member 13)
- SLC30A10 (solute carrier family 30 member 10)
- SLC35E2A (solute carrier family 35 member E2A (pseudogene))
- SLC38A6 (solute carrier family 38 member 6)
- SLC38A7 (solute carrier family 38 member 7)
- SNAPC3 (small nuclear RNA activating complex polypeptide 3)
- SNCA (synuclein alpha)
- SOD2 (superoxide dismutase 2)
- SPINK2 (serine peptidase inhibitor Kazal type 2)
- SPPL2B (signal peptide peptidase like 2B)
- SQLE (squalene epoxidase)
- SRC (SRC proto-oncogene, non-receptor tyrosine kinase)
- SRGN (serglycin)
- TRIM13 (tripartite motif containing 13)
- UBE2C (ubiquitin conjugating enzyme E2 C)

Down-regulated or lower (27):
- PTPRA (protein tyrosine phosphatase receptor type A)
- POLR2I (RNA polymerase II subunit I)
- COL16A1 (collagen type XVI alpha 1 chain)
- PUF60 (poly(U) binding splicing factor 60)
- ATP1B1 (ATPase Na+/K+ transporting subunit beta 1)
- ATXN2L (ataxin 2 like)
- ZYX (zyxin)
- TEAD3 (TEA domain transcription factor 3)
- BTF3 (basic transcription factor 3)
- PTPRC (protein tyrosine phosphatase receptor type C)
- NPR2 (natriuretic peptide receptor 2)
- TNFRSF4 (TNF receptor superfamily member 4)
- CACNA1I (calcium voltage-gated channel subunit alpha1 I)
- INTS9 (integrator complex subunit 9)
- GTF2E2 (general transcription factor IIE subunit 2)
- ACOX1 (acyl-CoA oxidase 1)
- DAP (death associated protein)
- ATP2B3 (ATPase plasma membrane Ca2+ transporting 3)
- NPR3 (natriuretic peptide receptor 3)
- NCR1 (natural cytotoxicity triggering receptor 1)
- ADAR (adenosine deaminase RNA specific)
- PTPRF (protein tyrosine phosphatase receptor type F)
- IMPG1 (interphotoreceptor matrix proteoglycan 1)
- BIN1 (bridging integrator 1)
- ATP5MJ (ATP synthase membrane subunit j)
- ESRRA (estrogen related receptor alpha)
- CHAC1 (ChaC glutathione specific gamma-glutamylcyclotransferase 1)

Set: CPC006 A549 6H-BRD-K94325918-10.0
